TMEM265
Homo sapiens, Harmonizome dataset CM4AI KOLF21J CRISPRi Gene Perturbation Atlas

transmembrane protein 265 (NCBI Entrez Gene Database, 100862671)

Set type: gene perturbation
Association: gene-gene perturbation associations by differential expression of gene A following perturbation of gene B
Measurement: gene expression by RNA-seq

Increased expression (291):
RP1L1, BIRC3, LANCL3, C11orf87, F3, MROH5, SYTL3, NPIPB7, TNFSF10, CIITA, OR10AG1, PIK3R6, TBX3, SERPINE3, ZMYND15, FBP2, DNAJC5G, ABCG8, DAPL1, PRSS36, MATCAP2, DNAAF8, BRICD5, SMPD2, SLC28A2,
HSD11B1, MMP21, FXYD3, DAAM2, S100A1, C8orf48, PKD1L1, LYST, CYB561D1, TOMM20L, NPPC, EPPIN, SLC46A3, CD1D, SPINK4, NXPH3, ADRB2, TMEM151A, CD160, PDIA2, GFRA3, PON1, MTTP, KCNJ4, TTLL8,
OR52E8, RLN1, KCNE4, CXCL2, SFTPB, SFTPD, ZNF556, TDRD1, BHMT2, SPINT3, TTLL2, PTH2, FETUB, HSD3B2, KIF2B, GFAP, LILRB3, MEIKIN, RSPO3, CLEC5A, GYPB, LRRC10B, DRC5, SMLR1, KLB,
PROX2, ADRB3, PROC, DOK7, LY6K, MAGIX, GATA1, CNTN6, LTB, COX8C, SPRR2F, DUSP9, SEMA4F, FAM240C, ANKRD42-DT, MUCL3, UBE2L5, GARIN6, SPDYE9, STYXL2, MT3, DDC, OTOA, GBP3, CYP21A2,
GDF6, GPR85, TBX20, RAET1E, GPR6, GJA3, OR5P3, TMPRSS11E, LILRA6, TXLNB, MAP3K7CL, SLC5A9, NPAP1, USP26, KLF14, PCDHA2, MAP1LC3C, C7, S100G, CDK5R2, OR2L2, ARHGEF38, C1orf162, C10orf67, CATSPER3,
ANXA13, CALCA, GOLGA6L4, NXPE4, TRH, CAPS, AGAP2, PRRX1, ARG1, NPFFR1, ABCB1, DBX2, TMIGD3, LSMEM2, TOPAZ1, TAF7L, RGS8, FGF16, FGF10, RUFY4, NPAS4, GABRR3, MAB21L2, LST1, PSORS1C1,
KRT222, TSPAN32, TNR, PENK, GFI1B, SEMG1, EREG, MR1, RETN, OPRK1, ZNF366, MORN5, HSPB9, KPNA7, PLCD4, TMEM150B, CMTM6, KLHL1, OTC, UBXN10, RERGL, EMP1, CLCA1, ZNF804A, RGCC,
DDX53, RNASE3, KCNA5, GRM2, WFDC13, KCNA2, KLK7, STRC, EGR2, PDZRN4, P2RX3, RAD9B, GOLGA8R, SLC22A24, NMUR2, ABCA2, SERPINB8, TEKT5, POU4F1, PTPN22, PCDHGA1, ERVV-2, CAGE1, LY6G6D, CD8A,
CD80, KCNH4, LRRC15, CACNG3, LPA, SEC14L3, POPDC2, ZNF648, CDCP2, PTPN7, FOXP3, ZC3H11B, KIAA1614, CIART, KLK14, PCDHGB7, FBN2, ARHGAP1, SAMD8, SPOCD1, UTP14A, EHBP1, CSNK2A3, RAB6B, BLZF1,
PDZD8, SNIP1, SAMD4A, PGGHG, MPI, UVSSA, KLHL42, TUT1, C15orf61, RNF175, NPIPB15, MXRA5, NF1, VCP, TULP3, ZNF423, SIGMAR1, ANKRD31, STX10, TNIP2, ZC3H8, RBIS, P4HB, GLP1R, FMO2,
RAD54L2, PIK3R5, PRSS23, SQLE, LBH, ACTL6A, MN1, KLF4, SMIM38, SYNPO, MYL5, CD70, SYBU, SEMA3D, LAMTOR3, RPN2, SNX9, ANTXR2, PITPNB, RNF213, STRBP, SLC9A8, DRC8, FBXL19, RAB3A,
AOAH, RNF180, PDCL, P3H3, MAGOH, KCNH2, ARHGEF7, KATNA1, HYAL1, ZNF93, TENM3, ENTREP3, NMNAT1, GARNL3, VSIG10, PNRC1

Decreased expression (118):
SV2B, F10, ATP1A4, ZHX1, GCK, GARIN1B, CCDC74A, CCDC39, SIX2, TMPRSS11D, KCNK10, MMP12, DNAJC9, SOX21, LYNX1, FAM167A, ADAMTS4, GSG1, OPRL1, LRRC55, PANO1, CRYGS, CLCN1, SLC4A9, KRTAP13-4,
PCDHB9, NIPSNAP3B, EDAR, IFIT2, LCP1, FOXN4, MGAM, KLHDC8A, ASMT, AKR7A3, ARSL, NAA80, TIMM44, IRGM, KMO, HSD17B13, IFI16, SCN4A, PCDHB10, NRP2, ANKRD13B, TSPYL5, KLHL15, IRAK3, ZNF526,
RAB14, ZNF805, COG4, KHSRP, FLT3LG, NLRC5, PCDHA4, ARHGAP39, VPS45, TIPIN, ARFGAP3, SLC25A4, SPACA9, PCDHB3, PHLPP1, SGMS2, OCA2, ALG1L2, KDM2A, ATP6V0B, ANKRD13D, CBR4, SLC25A21, VPS37C, SOX10,
SERTAD4, RBM33, ITGA2, SEC13, LEFTY1, KCNH5, ADAM17, PAMR1, PNMA3, RAB39A, TOP3A, TBX19, CNP, FKBP9, RBM5, POFUT3, SLC2A4, MRPL34, BRWD3, CEP63, PRPS2, C17orf75, BBX, NFKBIL1, SHQ1,
YY1, ACADM, TRIP4, LSM1, PRCC, RPL36AL, STRN3, PSD4, MEF2A, CDH18, GTF2F1, MINDY2, SNRNP27, C8orf76, ANKRD37, FAM227B, PRDX6, ANAPC4
